Gene list: CP-319743-7537
Species: Homo sapiens
Database: Harmonizome dataset CMAP Signatures of Differentially Expressed Genes for Small Molecules
Set type: small molecule perturbation
Association: gene-small molecule associations by differential expression of gene following small molecule perturbation
Measurement: gene expression by microarray

Increased expression (98):
CRELD1, DDN, TBXA2R, HTATSF1, SELENOP, WHRN, EN2, MRNIP, FUT3, SEMA3F, MAP3K5, ANP32A-IT1, FGF23, CEMIP2, ZMIZ2, ASTN2, ISG20, PTK2B, EXOC7, ADGRB2, IL11RA, ANXA2P1, PNPLA4, FOXC1, NOCT,
DNMT3A, IL6, PAK3, RUSF1, PPP3R1, LIMD2, USP48, ATOSB, ARHGEF11, IVNS1ABP, RNF41, DIPK1A, SPG21, CD55, SMC1A, ST6GALNAC2, WWOX, CPNE7, HERPUD1, RNF146, CLDN8, KCNJ2, HBEGF, SHFL, TNFRSF25,
SCAPER, STC1, PARM1, BGN, TCF4, TSC22D2, PPIL2, CDK6, MMP14, MYRF, PI4K2A, NR4A1, C22orf46P, IL11, AP1S1, CNOT4, CPZ, AHCYL2, ARHGAP26, ULK1, H4C4, SLC48A1, SLC17A5, AKR1C2, MNX1,
ARHGAP45, CCDC57, CEMIP, ATP11A, KIAA0319L, USP19, TNFSF15, CRYBB2P1, OR7E47P, DDIT3, TUBA3C, MTHFSD, PTHLH, PTGS2, MAP7, PLCB1, AKAP13, ACVR1B, ATAT1, AHI1, RPH3AL, DNAJB9, TAB1

Decreased expression (99):
- ZNF675 (zinc finger protein 675)
- MBTPS2 (membrane bound transcription factor peptidase, site 2)
- TAGLN3 (transgelin 3)
- SLC9A5 (solute carrier family 9 member A5)
- FCGR2A (Fc gamma receptor IIa)
- CTC1 (CST telomere replication complex component 1)
- INCENP (inner centromere protein)
- MMP1 (matrix metallopeptidase 1)
- PUS1 (pseudouridine synthase 1)
- WNT7A (Wnt family member 7A)
- CCN1 (cellular communication network factor 1)
- CDC42EP1 (CDC42 effector protein 1)
- C3orf52 (chromosome 3 open reading frame 52)
- CD82 (CD82 molecule)
- OLFML2B (olfactomedin like 2B)
- UGT8 (UDP glycosyltransferase 8)
- PCOLCE (procollagen C-endopeptidase enhancer)
- SAYSD1 (SAYSVFN motif domain containing 1)
- NPY1R (neuropeptide Y receptor Y1)
- C8orf44 (chromosome 8 putative open reading frame 44)
- GALT (galactose-1-phosphate uridylyltransferase)
- CDH12 (cadherin 12)
- EIF5A2 (eukaryotic translation initiation factor 5A2)
- GNA14 (G protein subunit alpha 14)
- SNHG3 (small nucleolar RNA host gene 3)
- KMT5A (lysine methyltransferase 5A)
- CNTLN (centlein)
- SNRPN (small nuclear ribonucleoprotein polypeptide N)
- CDON (cell adhesion associated, oncogene regulated)
- ZNF415 (zinc finger protein 415)
- ZNF74 (zinc finger protein 74)
- NOD1 (nucleotide binding oligomerization domain containing 1)
- MOCS3 (molybdenum cofactor synthesis 3)
- RNF19A (ring finger protein 19A, RBR E3 ubiquitin protein ligase)
- DCAF17 (DDB1 and CUL4 associated factor 17)
- FHIP2B (FHF complex subunit HOOK interacting protein 2B)
- TUT1 (terminal uridylyl transferase 1, U6 snRNA-specific)
- PTX3 (pentraxin 3)
- DLK2 (delta like non-canonical Notch ligand 2)
- NUDT13 (nudix hydrolase 13)
- FAM53B (family with sequence similarity 53 member B)
- PLAC8 (placenta associated 8)
- ARID3B (AT-rich interaction domain 3B)
- DNAJC28 (DnaJ heat shock protein family (Hsp40) member C28)
- ZNF667 (zinc finger protein 667)
- GRPR (gastrin releasing peptide receptor)
- GPRIN2 (G protein regulated inducer of neurite outgrowth 2)
- MOXD1 (monooxygenase DBH like 1)
- VSIG10 (V-set and immunoglobulin domain containing 10)
- ANKRD36 (ankyrin repeat domain 36)
- PPT2 (palmitoyl-protein thioesterase 2)
- SCHIP1 (schwannomin interacting protein 1)
- POLR1E (RNA polymerase I subunit E)
- ZNF197 (zinc finger protein 197)
- PLK2 (polo like kinase 2)
- RHOBTB2 (Rho related BTB domain containing 2)
- ZFP30 (ZFP30 zinc finger protein)
- YAF2 (YY1 associated factor 2)
- PDE6B (phosphodiesterase 6B)
- ME3 (malic enzyme 3)
- LRP5L (LDL receptor related protein 5 like (pseudogene))
- GLB1L (galactosidase beta 1 like)
- EXD3 (exonuclease 3'-5' domain containing 3)
- RGS20 (regulator of G protein signaling 20)
- AMT (aminomethyltransferase)
- REV3L (REV3 like, DNA directed polymerase zeta catalytic subunit)
- CRYBA2 (crystallin beta A2)
- CORT (cortistatin)
- HLX (H2.0 like homeobox)
- CCN2 (cellular communication network factor 2)
- PODNL1 (podocan like 1)
- EPB41L5 (erythrocyte membrane protein band 4.1 like 5)
- TRAPPC6A (trafficking protein particle complex subunit 6A)
- HSF2BP (heat shock transcription factor 2 binding protein)
- INHBB (inhibin subunit beta B)
- SDC3 (syndecan 3)
- CATSPERZ (catsper channel auxiliary subunit zeta)
- LPAR3 (lysophosphatidic acid receptor 3)
- MCTP1 (multiple C2 and transmembrane domain containing 1)
- GNG7 (G protein subunit gamma 7)
- HERC6 (HECT and RLD domain containing E3 ubiquitin protein ligase family member 6)
- HLA-DMA (major histocompatibility complex, class II, DM alpha)
- HDAC11 (histone deacetylase 11)
- CLDN14 (claudin 14)
- RBFOX1 (RNA binding fox-1 homolog 1)
- ETV6 (ETS variant transcription factor 6)
- FRMD8 (FERM domain containing 8)
- CRYGC (crystallin gamma C)
- CES3 (carboxylesterase 3)
- BACH2 (BACH transcriptional regulator 2)
- SEMA4A (semaphorin 4A)
- ZNF362 (zinc finger protein 362)
- NME5 (NME/NM23 family member 5)
- ARL15 (ARF like GTPase 15)
- MUC3A (mucin 3A, cell surface associated)
- P2RY6 (pyrimidinergic receptor P2Y6)
- TPRA1 (transmembrane protein adipocyte associated 1)
- ASTE1 (asteroid structure-specific endonuclease 1)
- BTBD18 (BTB domain containing 18)
